CP-690334-01
Homo sapiens, DSigDB

Evidence: expression signature from Connectivity Map microarrays

Down in MCF7 cells (21):
RASGRP1, DNAJC22, FAM30A, LY6G5C, CYP1B1, PIK3R1, SLC6A14, SLC16A3, DIO2, DKK1, ACKR3, INAVA, HIPK1, GJA1, HNRNPDL, ZMYND8, STC2, SNX27, LAMP1, BRINP3, RHOBTB3

Up in MCF7 cells (60):
- ACLY (ATP citrate lyase)
- ADARB1 (adenosine deaminase RNA specific B1)
- ALDOC (aldolase, fructose-bisphosphate C)
- ANKRD10 (ankyrin repeat domain 10)
- CSRP2 (cysteine and glycine rich protein 2)
- GLS (glutaminase)
- H2AC11 (H2A clustered histone 11)
- H2AC12 (H2A clustered histone 12)
- H2AC13 (H2A clustered histone 13)
- H2AC15 (H2A clustered histone 15)
- H2AC16 (H2A clustered histone 16)
- H2AC17 (H2A clustered histone 17)
- H2AC4 (H2A clustered histone 4)
- H2AC6 (H2A clustered histone 6)
- H2AC7 (H2A clustered histone 7)
- H2AC8 (H2A clustered histone 8)
- H2BC10 (H2B clustered histone 10)
- H2BC21 (H2B clustered histone 21)
- H2BC4 (H2B clustered histone 4)
- H2BC6 (H2B clustered histone 6)
- H2BC7 (H2B clustered histone 7)
- H2BC8 (H2B clustered histone 8)
- H3C1 (H3 clustered histone 1)
- H3C10 (H3 clustered histone 10)
- H3C11 (H3 clustered histone 11)
- H3C12 (H3 clustered histone 12)
- H3C2 (H3 clustered histone 2)
- H3C3 (H3 clustered histone 3)
- H3C4 (H3 clustered histone 4)
- H3C6 (H3 clustered histone 6)
- H3C7 (H3 clustered histone 7)
- H3C8 (H3 clustered histone 8)
- H4C1 (H4 clustered histone 1)
- H4C11 (H4 clustered histone 11)
- H4C12 (H4 clustered histone 12)
- H4C13 (H4 clustered histone 13)
- H4C14 (H4 clustered histone 14)
- H4C15 (H4 clustered histone 15)
- H4C16 (H4 histone 16)
- H4C2 (H4 clustered histone 2)
- H4C3 (H4 clustered histone 3)
- H4C4 (H4 clustered histone 4)
- H4C5 (H4 clustered histone 5)
- H4C6 (H4 clustered histone 6)
- H4C8 (H4 clustered histone 8)
- H4C9 (H4 clustered histone 9)
- HMGCR (3-hydroxy-3-methylglutaryl-CoA reductase)
- IDI1 (isopentenyl-diphosphate delta isomerase 1)
- INSIG1 (insulin induced gene 1)
- IRF7 (interferon regulatory factor 7)
- KHDRBS3 (KH RNA binding domain containing, signal transduction associated 3)
- LMO2 (LIM domain only 2)
- LPIN1 (lipin 1)
- MVD (mevalonate diphosphate decarboxylase)
- N4BP2L2 (NEDD4 binding protein 2 like 2)
- NCALD (neurocalcin delta)
- RGS2 (regulator of G protein signaling 2)
- SERPINI1 (serpin family I member 1)
- TAF9 (TATA-box binding protein associated factor 9)
- ZCCHC24 (zinc finger CCHC-type containing 24)

Down in PC3 cells (20):
- ADAM19 (ADAM metallopeptidase domain 19)
- ADAMTS1 (ADAM metallopeptidase with thrombospondin type 1 motif 1)
- AREG (amphiregulin)
- COL5A2 (collagen type V alpha 2 chain)
- CTSZ (cathepsin Z)
- CXCL1 (C-X-C motif chemokine ligand 1)
- CXCL2 (C-X-C motif chemokine ligand 2)
- CXCL6 (C-X-C motif chemokine ligand 6)
- CXCL8 (C-X-C motif chemokine ligand 8)
- CYP1B1 (cytochrome P450 family 1 subfamily B member 1)
- FST (follistatin)
- HAS2 (hyaluronan synthase 2)
- IL1B (interleukin 1 beta)
- INHBA (inhibin subunit beta A)
- JADE2 (jade family PHD finger 2)
- LIF (LIF interleukin 6 family cytokine)
- PLPP3 (phospholipid phosphatase 3)
- PPP3R1 (protein phosphatase 3 regulatory subunit B, alpha)
- PTHLH (parathyroid hormone like hormone)
- THBS1 (thrombospondin 1)

Up in PC3 cells (35):
- CCN2 (cellular communication network factor 2)
- CDKN1A (cyclin dependent kinase inhibitor 1A)
- DHRS2 (dehydrogenase/reductase 2)
- DUSP6 (dual specificity phosphatase 6)
- GLS (glutaminase)
- H2AC11 (H2A clustered histone 11)
- H2AC12 (H2A clustered histone 12)
- H2AC13 (H2A clustered histone 13)
- H2AC15 (H2A clustered histone 15)
- H2AC16 (H2A clustered histone 16)
- H2AC17 (H2A clustered histone 17)
- H2AC25 (H2A clustered histone 25)
- H2AC6 (H2A clustered histone 6)
- H2AC7 (H2A clustered histone 7)
- H2BC10 (H2B clustered histone 10)
- H2BC21 (H2B clustered histone 21)
- H2BC4 (H2B clustered histone 4)
- H2BC6 (H2B clustered histone 6)
- H2BC7 (H2B clustered histone 7)
- H2BC8 (H2B clustered histone 8)
- H3C1 (H3 clustered histone 1)
- H3C10 (H3 clustered histone 10)
- H3C11 (H3 clustered histone 11)
- H3C12 (H3 clustered histone 12)
- H3C2 (H3 clustered histone 2)
- H3C3 (H3 clustered histone 3)
- H3C4 (H3 clustered histone 4)
- H3C6 (H3 clustered histone 6)
- H3C7 (H3 clustered histone 7)
- H3C8 (H3 clustered histone 8)
- INSIG1 (insulin induced gene 1)
- MAP2K6 (mitogen-activated protein kinase kinase 6)
- MMP1 (matrix metallopeptidase 1)
- NCALD (neurocalcin delta)
- SERPINI1 (serpin family I member 1)
